Organism: Homo sapiens
Source: CM4AI KOLF21J CRISPRi Gene Perturbation Atlas, Harmonizome

Up-regulated genes (293):
EPHB3, TMEM204, TEKT5, DNAI1, SPINK9, TAS2R31, EBF4, ZNF729, HES3, PCDH12, SCGN, LRRC3, GAB4, FOXG1, LDLRAD4, PVALEF, CA9, CSF2RA, IL11, DCST1, C1orf116, OR52H1, ZNF324B, IL5RA, LRRC19,
IL17C, MFAP4, CRYBA1, MKRN2, H3C14, MAPK8IP2, COL15A1, RORC, OR2I1, GBA3, DEFB1, FAM169A, MIER2, FAM90A1, EPHX2, STARD13, DQX1, ATP5F1B, BPIFB4, PDZD9, TREH, CFI, ACVRL1, COX7B2, RSPO2,
SMIM43, LOC124902436, INO80E, HYAL3, BRDT, NR0B1, GOLGA6B, SLC6A12, SLC2A1, DNAJC12, SMKR1, GPR21, SPMIP3, TMEM176A, PEX12, SIRT5, MGP, RAB40A, SLC2A9, SLC19A1, DCHS2, CCDC152, SLC7A6, SPNS2, SPDYE9,
RAB21, VEZF1, POSTN, APOBEC4, DOK7, CRLF2, LRRC56, SPHKAP, USP50, ITGA10, ELFN2, COX7A1, CYB5R4, ITGA6, CEBPA, NAA15, GOLM2, ALKAL1, VSTM2A, DCLK3, HNF1A, BTN1A1, LHX6, HGF, ZMYND10,
ZFP3, OR1B1, MUC16, TRMT2A, ZFP92, CLCF1, GABRR3, PRMT6, TEKTL1, NDRG1, NMUR1, SPINK14, DSCAM, FAM151A, CEMP1, LRRC24, H1-6, DMBX1, GHRHR, CDC20B, SLC28A1, GCGR, MGAM, CRYGB, GPR55,
TEKT2, SLC12A3, CD34, CNTN5, CCNI2, NTSR2, TAFA1, C15orf62, RELB, TSPAN1, MARCOL, PLCXD2, PGR, ELF4, PHOX2A, GPR85, TMEM184A, LY6G6C, TMPRSS4, EPHA8, POU4F1, ZNF404, MYH15, GPR75, ASGR2,
AGAP2, RHEX, KLK2, EIF3B, SMIM36, HRH1, WDR5B, ADAM33, CCDC38, FHIP2A, EDA2R, DGCR6, GNG5B, PDE6A, NLRP10, GSDMA, TNFRSF13B, TMEM190, PRND, KASH5, SIRPG, GADL1, DDX53, PCSK6, SPAAR,
OR1R1, PCGF6, ARHGAP20, SLC2A5, C11orf42, ADGRF4, RSPH1, TNNI1, ERRFI1, NTRK1, FCMR, DNASE2B, ROM1, RCSD1, PIH1D1, TMEM38A, ALKBH1, PIRT, SLC30A2, PSMD10, RAG2, RNF4, PHF24, LHX9, LYG1,
GLYATL1B, ACKR2, NR1I3, WDR18, KLRG1, P2RY6, CSRNP3, SPMIP9, MYL5, KLRK1, CASTOR1, LMX1B, GBX2, NANOS3, CSNK2A3, TSGA10IP, CHRND, CNTF, SHH, DBX2, BGN, KCND2, GDF6, ACAD8, EYA3,
NR4A3, CCDC154, CIDEA, RFPL4B, GPX5, H3-5, H2AC17, SPOP, SIGLEC9, FAM222A, F2RL3, PON3, LGALS14, DLX3, SPDYC, CYP4B1, CX3CR1, DND1, FAM180B, TNR, DDX47, HLA-DPA1, BANP, ZC3H7B, OR2AG1,
AKAP3, CCN3, PDCL2, RTP3, SVEP1, HIC2, DDX55, INHA, KCNJ12, RASAL3, SLC35H1, CIROZ, REEP2, MCCD1, ZC3H11B, CFAP141, PARP3, OVCH1, UGT2B7, TDRD1, CARMIL3, SLK, LEF1, TBXT, CHRNB2,
FAM181B, HMGCLL1, GDA, KCNQ5, ALLC, S100Z, AGR3, DNAH2, IL12A, FAM3D, GLUD2, ZNF98, GP1BB, EIF2B3, DUT, TRIM7, ZNF257, PNPLA1

Silenced gene: DEPDC7
